Organism: Homo sapiens
Source: Harmonizome dataset LINCS L1000 CMAP CRISPR Knockout Consensus Signatures
Set type: gene perturbation
Association: gene-gene associations by differential expression of gene A following perturbation of gene B
Measurement: gene expression by L1000 assay

Increased expression (250):
NFKBIE, CASP10, GNAS, MEF2C, TACSTD2, CNPY3, DEFB1, AQP3, S100A7, WASHC4, VNN1, PI3, MMP11, ITM2C, SLC1A1, TNNT1, PODXL, PRAME, XPO7, EIF1AY, RGS10, F2RL1, TDO2, CHP1, GALC,
CXCL8, MAP7, LGALS1, LGALS13, EVI2A, OXA1L, FGFR3, EEF1A2, LAT2, KRT13, AOC1, CAMK2N1, S100A2, KDM5D, BLNK, CXCL1, LGALS2, SIK1, REG1A, GALNT12, ALDOB, HSPA2, SH2B3, INAVA, PDZK1IP1,
TFF1, GPRC5A, PLAT, RCBTB2, STC1, DKFZP586I1420, SLC44A4, HLA-DQA1, SIGIRR, NNMT, GALNT14, BCHE, QPCT, NUAK1, BBOX1, PTPRD, PDLIM3, MBOAT7, SERPINB6, MLPH, NUSAP1, CD1E, ITGA4, SLC16A6, CDC42,
SNHG32, TBC1D9, ANOS1, SLPI, AHNAK2, SLCO1B3, THBS2, GLO1, AKR7A2, CCN2, ACP5, MLF1, KRT6A, ABCG2, MUC5B, ADRA2A, ESR1, HPCAL1, ZFYVE16, RFC5, RPS5, LCN2, RPS4Y1, UBE2E1, SERPINB9,
RELB, NVL, SRSF6, ESD, REG1B, CAPG, KCNJ16, WFDC2, FRS2, MNAT1, SGK1, TSPAN1, ABHD6, GUCY1B1, KRT19, GRB14, COL10A1, TAF9B, GDI2, ARL3, CD1D, TMEM45A, CDH1, RNASET2, SSR4,
SLC3A1, DEGS1, CDC42SE1, GALNT3, ASPN, CPS1, FXYD2, PGF, ANXA4, PARP8, CLIC5, CTSH, DDX3Y, CCR2, RARRES1, CST6, BID, ALDH3B1, COPS7A, PLEKHA5, TRPM4, ANTXR1, PRKCQ, FUCA1, DACH1,
ALOX5, TXNIP, RAB25, MAGEB2, MYH10, CYCS, CETN2, LY86, GALNT11, CST1, COX6B1, GSTO1, TNNC1, DMTF1, ARMCX6, BPHL, GALNT6, RNASE6, BHLHE41, RNH1, GRAMD1C, LY6D, LEFTY1, PLAU, PCGF2,
PREPL, AFM, LZTFL1, ZDHHC11, CSGALNACT1, HOMER2, CYBA, TPST2, NQO2, VAMP8, TAPBP, SRF, CLIC3, SERPINB4, KRR1, CCNG1, UCP2, CCNB1, FOLH1B, AGR2, POLR1D, NFE2L3, USP9Y, HSPA6, EMX2,
COL7A1, HSBP1, COX4I1, PPA2, MUC4, ENPEP, SLC38A4, TBX2, CTSK, PLS1, IL13RA1, ELF3, COL5A1, ATP6V1A, MSLN, KRT16, EIF2B2, TEAD4, EFHD2, SPARC, IPO13, SLC25A46, ALDH1A2, PLXNC1, PBLD,
MARCKS, MPHOSPH9, PCNX4, CDCA4, SERPINB3, SNU13, NUTF2, HGD, ASRGL1, CCDC198, LOC105375355, BTF3, EIF2AK2, AHNAK, INSIG1, ALDH8A1, EGOT, PDZK1, COPS4, ADGRG6, PTGES, HERC5, RBMX, SUB1, AHCY

Decreased expression (250):
ADI1, AZGP1, DNAJA3, PTGS2, FABP4, IGFBP5, LCP1, AK4, CLU, IGFBP2, CHI3L1, CA2, SERPINE2, CITED2, F3, TAC1, SOX9, SIRT3, POLR2D, FGFR1, APOD, SYBU, SFRP1, AKAP12, H1-0,
MT1M, PTPRN2, BRD4, NIBAN1, ASPH, GAREM1, KANK1, GOLGA8A, SMC1A, ZNF91, CADM1, TM4SF1, CALCA, DIXDC1, PCP4, LGALS3BP, ID2, MGP, AKR1C2, TENT5A, GPC3, SORBS1, TGFBR3, HSPA1A, ID4,
THBS4, CHRDL1, SLC16A1, GPX2, IGFBP6, GNA11, SLC26A2, AREG, PLPP3, ELF5, G0S2, PHACTR2, PENK, PRKAR2B, EIF5A, CCN3, BEX1, STC2, PLIN1, SFRP4, SELENOP, AKR1C1, APOH, DMD, MAOB,
ADIRF, FGG, BTG1, LHFPL2, DLK1, LHFPL6, CLC, DKK3, CIDEC, LTF, IL17RB, AGT, HBD, DDR2, HACD2, CCNG2, AUTS2, LMO3, ALB, SLIT2, ARPP19, ADIPOQ, PGC, NEFH, SOCS1,
CPE, UCHL1, HILPDA, FOXO1, SLC12A2, LEPROT, MMP2, KRAS, ACKR1, MGLL, C1R, MT1X, TFF3, INHBB, TSPYL2, REEP1, EIF1AX, FLNA, PEG10, ELANE, NTRK2, SEMA3C, TPD52L1, OXTR, TNFAIP6,
EIF5B, NPTX1, TMEM70, GPM6B, ACADVL, SMS, IRS2, ZBTB16, LOX, CD52, TGFBI, SPINK1, PDE8B, PHLDA1, SV2C, CYB5A, PDZD2, EPHX1, ATP8B1, TRIM22, MTF2, PIGG, CGA, ANK2, FADS3,
MPO, NPY, IL1R1, MT1G, RNASE1, PYGB, APOA1, ITM2A, SYT1, HDC, SPRY2, MMD, PLAGL1, ALOX15B, FBN1, TNC, MAPKBP1, MATN2, RHOBTB3, MEN1, ZBTB18, MT1E, MT3, PCDH17, PTN,
FKBP1B, AKR1C3, SNTB2, TMT1A, WSB1, ACTN1, ERC1, SCRG1, AUH, TSPO, BCL2A1, COL14A1, ASS1, DYNLL1, SPTSSA, PDXDC1, CRABP1, AMIGO2, FAM110B, CXCL9, CEACAM6, CCL8, PLXNA2, STEAP3, COMP,
ROBO1, VPS4B, CYFIP2, CDO1, RRAGC, CXCL10, CEBPB, LRP8, NAV2, SCG5, TENT4A, CSF2RB, LYVE1, MFAP5, PDGFC, MT1H, NPTN, MAEA, KMT5B, PEG3, UBE3C, GNAL, CXCL13, CNN3, LRIG1,
ZNF589, PLEKHB1, CELF1, ANKRD11, APOB, SUSD6, NIT1, NUPR1, A2M, ITPRID2, NFIB, CD320, PAM, TLE4, AKAP1, GLS, EFEMP1, ANXA3, CEACAM1, BCAT1, RCAN1, AGAP1, NEAT1, CXCL12, DYNC1LI2

Gene list: COX8A
cytochrome c oxidase subunit VIIIA (ubiquitous). The protein encoded by this gene is the terminal enzyme of the respiratory chain, coupling the transfer of electrons from cytochrome c to molecular oxygen, with the concomitant production of a proton electrochemical gradient across the inner mitochondrial membrane. In addition to 3 mitochondrially encoded subunits, which perform the catalytic function, the eukaryotic enzyme contains nuclear-encoded smaller subunits, ranging in number from 4 in some organisms to 10 in mammals. It has been proposed that nuclear-encoded subunits may be involved in the modulation of the catalytic function. This gene encodes one of the nuclear-encoded subunits. [provided by RefSeq, Jul 2008] (NCBI Entrez Gene Database, 1351)
Link: https://ncbi.nlm.nih.gov/gene/1351
